Slc6a4 KO mouse GSE26025 sample 2250
Mus musculus, Enrichr library Gene Perturbations from GEO

Study: GSE26025
Set type: genes differentially expressed after knockdown, knockout, mutation or overexpression of the named gene
Resource: http://www.ncbi.nlm.nih.gov/geo/

Up-regulated or higher (391):
0610025J13Rik, 1010001B22Rik, 1110003F02Rik, 1600012P17Rik, 1700001K19Rik, 1700001L05Rik, 1700016D18Rik, 1700018B24Rik, 1700025K04Rik, 1700028I16Rik, 1700031C06Rik, 1700063K16Rik, 1700121N20Rik, 1700123O21Rik, 2200002J24Rik, 2210406H18Rik, 2210409E12Rik, 2210411G17Rik, 2410087M07Rik, 2510042H12Rik, 2610028H24Rik, 2610034E01Rik, 2610312I10Rik, 2810457G06Rik, 4632411P08Rik,
4632433K11Rik, 4833405L11Rik, 4833419G08Rik, 4922502B01Rik, 4930405N21Rik, 4930431C11Rik, 4930444P10Rik, 4930447A16Rik, 4930458K08Rik, 4930500G05Rik, 4930505M18Rik, 4930509K18Rik, 4930517E11Rik, 4930533B01Rik, 4930537H20Rik, 4930543N07Rik, 4930545L23Rik, 4930556N13Rik, 4930577N17Rik, 4930579G18Rik, 4930593A02Rik, 4930597L12Rik, 4933411E08Rik, 5330439A09Rik, 5430437J10Rik,
5730471H19Rik, 5830477G23Rik, 5830487K18Rik, 6330565B04Rik, 6430562O15Rik, 6720475J19Rik, 8030474K03Rik, 8430437L04Rik, 9030601B04Rik, 9130015A21Rik, 9430006E15Rik, 9430013L14Rik, 9430014N10Rik, 9430037O13Rik, 9430052A13Rik, 9530002B09Rik, 9530004P13Rik, 9530029O12Rik, 9530047P18Rik, 9530067D14Rik, A830021M18Rik, A930012M21Rik, AA408213, AA408251, AA536887,
Abca16, Acoxl, Acsm3, Actn3, Adam21, Adam25, Adprhl1, AI616248, AI661323, Aire, Akr1c18, Aldh3b3, Alox12e, Alox15, Ankrd9, Aoc1, Ap5b1, Apobec3, Apon, Aqp12, Arl14, Arr3, Atxn7l1os2, AU016916, AU021884,
AU022121, AW047481, Aym1, B530045E10Rik, Banf2, BB086117, BB114814, BC023969, BC024137, BC028777, BC065397, BC089597, Btk, C030008P14Rik, C030044M21Rik, C1ra, C2, C530030P08Rik, C76554, C78505, C78513, C79329, C79999, C80865, C81615,
C85395, Cacna1e, Catsper1, Catspere2, Cc2d2b, Ccdc125, Ccin, Ccn5, Ccnb3, Ccrl2, Cct8l1, Cd1d2, Cd209c, Cd300lf, Cd3e, Cdc20b, Ces1f, Cfap221, Cfc1, Chil4, Chit1, Chst14, Cldn4, Coa4, Cox4i2,
Cst8, Cxcl10, Cxcl17, Cym, Cyp19a1, Cyp2c39, Cyp2c68, D030051J21Rik, D12Ertd216e, D12Ertd673e, D14Ertd24e, D14Ertd611e, D18Ertd169e, D1Ertd704e, D3Ertd162e, D3Ertd711e, D430020J02Rik, D4Ertd76e, D630033O11Rik, D730035F11Rik, D7Ertd481e, D7Ertd59e, Dapk2, Dct, Defb19,
Defb21, Defb45, Dhdh, Hrh2, Dppa4, DUSP13, E030011O05Rik, E130018N17Rik, E230013L22Rik, E330012B07Rik, E430016F16Rik, Edn3, Eme1, Erln, Erv3, Exoc3l, Fam174c, Fam221b, Fcmr, Ferd3l, Fgf16, Fgf2os, Foxp3, Frs3os, Ftcd,
Gbgt1, Gcgr, Gimap9, Glb1l3, Gm10375, Gm10399, Gm1070, Gm11544, Gm11545, Gm15622, Gm17546, Gm19325, GM19818, Gm20083, Gm20611, Gm2788, Gm5600, Gm9873, Gnmt, Gp5, Gpr33, Grin2d, Gsdmc4, Guca2b, Gzma,
H2-DMb1, H2-Q10, H2-Q8, Hba-x, Hepacam2, Hoga1, Hpd, Hpse, Hsf2bp, Ifi47, Ifit1, Ifit3, Il12a, Il12rb2, Il13ra2, Kcnh7, Kcnj13, Kcnk6, Kcnv2, Klhdc10, Klhl36, Klk1b24, Klra17, Klra21, Krt33a,
Krt85, Krtap5-1, Large2, Lce1a1, Lce1d, LOC100504708, LOC100504854, LOC101056236, LOC74457, Lrcol1, Lypd9, Map3k6, Mbd3l1, Mc5r, Mdfic2, Mefv, Melk, Mfsd2b, Mfsd6l, Mgst2, Misp, Mmp10, Mms22l, Mt4, Mup2,
Mybphl, Nkx2-1, Nnmt, Nphs1, Npvf, Ntn3, Nudt16l2, Nxph4, Oasl1, OLFR64, Ooep, Optc, Or4c3d, Or51e1, Or5d18, P2rx2, Parp9, Pbp2, Pcdha10, Pcdhb5, Pde6g, Pdzk1ip1, Phlda2, Pip5k1bos, Pira1,
Pisd-ps3, Platr30, Plbd1, Plekhh2, Plin4, Pnlip, Pnpla5, Pom121l12, Pou2af1, Ppp1r18os, Proscos, Prss22, Prss42, Ptprcap, Ptprjos1, Rac2, Rasa4, Rfpl4b, Rin3, Rnase1, Rnf151, Rnf186, Ropn1, Rpl39l, S100a8,
Sack1d, Serpina3i, Slc1a7, Slc22a29, Slc34a2, Slc35g3, Slc36a3, Slc6a18, Slc6a4, Slco6d1, Sofu1, Sp7, Spaca7, Spata4, Sprr2a2, Sprr2i, Sprr3, Spz1, Sspo, Steap3, Syde2, T2, Taar1, Tcl1b1, Tcl1b4,
Tdrd1, Tent5b, Tex47, Them7, Timp1, Tlcd2, Tlr9, Tmc8, Tmem140, Tmem150b, Tmem232, Tmem45b, Tmem52, Tmem54, Tmem61, Tmem79, Tnfsf8, Treml6, Trgv1, Trim30a, Trpv1, Tsks, Tspy-ps, Ttc36, Ttll6,
Ubqln5, Ush1c, Usp18, Vmn1r54, Wbp2nl, Wdfy1, Wdr95, Wfdc3, Wmp, Xaf1, Xlr3b, Xlr4c, Ybey, Yipf7, Zbbx, Zfp213

Down-regulated or lower (209):
C030013E06Rik, Tmem97, Arhgap6, Ppp1r17, Gh, Mmgt2, 4833417J20Rik, Efcab15, Gm14326, Rasip1, Penk, Nxf7, Leng8, Rbm20, Zfp423, Zzef1, 1700012E03Rik, Sorbs3, 9030622M22Rik, Gm14434, 9630001P10Rik, 1810062G17Rik, Tbrg3, E230025N22Rik, C130051F05Rik,
4930570G19Rik, D830026I12Rik, C80998, Fabp6, Gpr101, Ptpro, Kcng4, 4930534H18Rik, B130065D12Rik, Tmem88, Tdrd5, Spmip3, Gm3892, Catsperg2, 9630021D06RIK, 9530097N15Rik, C77815, 3110070M22Rik, Dnttip2, Stra6l, Tax1bp3, AA409587, C530007A02Rik, 9630002A11Rik, 4931432E15Rik,
Pkd2l1, Arg1, Cbln1os, Armc12, Ca8, Ttc16, Dpt, Btbd35f5, C76434, D830025C05Rik, Lhx1os, Igsf21, Trp53i11, AI503316, Aste1, 4930419G24Rik, Dpp10, Pcp2, Ppp1r1b, Reep6, Nbl1, Ano8, Dlk1, Col13a1, AI956758,
Ms4a18, A230059L01Rik, Osr1, 2700089I24Rik, Gabra6, A330076H08Rik, Tepsin, 9530003O04Rik, Ltbp2, Sycp3, Cpt1b, Zfp781b, Mustn1, Vrtn, Junos, Gjb3, Exph5, Tmem254, Krtap3-3, 1700019L13Rik, Nccrp1, 1700096K18Rik, Gm11346, Zfp354b, Gm16489,
3110047M12Rik, 9330171B17Rik, 4933427D14Rik, Tmem255a, Il22, Uncx, Ankrd42, 4933431K14Rik, Nr1d1, H4c8, Trim40, Grm4, 4933436H12Rik, Saxo4, 9530019H20Rik, D030018L15Rik, Selenon, Gstt4, Cbln1, Sycp1, A130004G07RIK, Serpina3g, Dkkl1, Drd1, Plxnd1,
C78760, Calb2, D10Ertd709e, Tpbg, C630050I24Rik, Zfp395, Plekhh3, Ache, 5930422O12Rik, A230055J12RIK, GM5085, Scamp4, 4933437I04Rik, Cbln3, Irgq, Vgll3, C030044O21Rik, Cdk18, D9Ertd306e, Iqcm, Adgrg6, Cdhr4, C130075A20Rik, Fat2, A230103L15Rik,
Hoxb7, Crtam, 9630005C17Rik, A930041H05Rik, Cga, Vax2os, Cep290, Ambn, Gpr6, Rs1, Ctns, D5Ertd505e, Cnpy1, Hmcn1, 5430400D12Rik, GM20004, C230035I16Rik, Chn2, D8Ertd572e, Tff3, Slc35d3, Gm15867, Lrrc4b, Hpcal1, Lce3a,
Mgat4c, Agxt2, SIGLEC5, En2, 3021401N23Rik, Smoc1, Xylt2, BC051142, Vsig10l, 3110039C02Rik, Ankrd1, Zfp51, Dedd2, Dpy19l2, C230066G23Rik, 4930588G05Rik, Haus5, E230006M18Rik, Krt15, 4732423E21Rik, 1700021P04Rik, 9230111E07Rik, 4833423F13Rik, Cfap52, Krtap8-1,
Misp3, E330037M01Rik, Gm9933, Zic1, LOC552908, Prss39, Prl, A230058F20Rik, Mettl24
